Gene set: BRD-K51313569_palbociclib_MDAMB231_3_h_1.11_um
Species: Homo sapiens
Database: Harmonizome dataset LINCS L1000 CMAP Signatures of Differentially Expressed Genes for Small Molecules
Set type: small molecule perturbation
Association: gene-small molecule associations by differential expression of gene following small molecule perturbation
Measurement: gene expression by L1000 assay

Increased expression (30):
KRT19 MX1 ROBO1 KDM5A EPN2 SH3BGRL CXCL5 CXCL8 OAT IFI44L CAP2 1060P11.3 DES ACTG2 MMP10 KCNMA1 COL4A5 TM4SF1 ID2 TRPS1 RAMP1 HBEGF FKBP14 ISG15 AKR1C1
CD44 PECR IFIT1 PTGDS AKR1C2

Decreased expression (21):
CA12, CCNE2, CD24, CDC25A, CDC6, EFEMP1, GATM, IL32, NETO2, NT5DC2, PARP2, RPS6KA2, S100A9, SOD2, SPP1, SQLE, STMN2, TFF1, USP1, WEE1, ZBTB20
